GSE131565 1 V 0 CANNABIDIOL HUMAN
Homo sapiens, Enrichr library RummaGEO DrugPerturbations 2025

Study: GSE131565
Set type: genes differentially expressed after treatment with a drug or compound
Resource: https://rummageo.com/

Up-regulated or higher (294):
P2RX4, DOK4, SLC30A2, IRF5, HCLS1, EFL1, SDCBP2, ERN1, CASP4, DHDDS, CYP3A5, CYTH1, PSEN1, MMP10, LPIN2, GARRE1, FAM219A, SYT7, BCL2L2, DCUN1D3, CFAP20DC, SLC12A6, TJP3, DNAJB2, ATP9A,
SACK1E, NR1D1, CYTH2, RNF128, RAPGEF5, UNC13D, NT5C2, IGFN1, IL33R, NDRG4, ACSL1, CD244, DYSF, STXBP5, IL6R, CYSTM1, CDC42BPG, RASSF3, ETNK2, POFUT2, CNOT2, BMAL2, ZDHHC13, MANF, TP53BP2,
TREM1, RASEF, SGPP2, KLC1, ERV3-1, BLVRB, DOK7, SLC17A5, SLC9A7, WIPF2, MARF1, SPMAP2, KDM3A, TPRG1L, NOL3, SIRT7, STBD1, PHF13, ST3GAL1, GSE1, FAM25G, EOLA1, SLAMF7, MARK3, MAPK13,
LTA, ACADVL, CCL20, SYVN1, ABLIM3, HINFP, AKTIP, PTPN12, RNF149, SPRR2D, ZFHX2, TMCC3, SLC39A7, ZFP36, ARG2, IL13RA2, SERPINB8, SLC2A3, FA2H, CRELD1, ITSN2, OR6M1, SLC28A3, ZNF578, EGFL7,
RANBP9, CDYL2, ATP11B, ALDH1L1, RHOF, RESF1, FLCN, CUL7, PPP2R5B, CD47, PLEKHA6, TRIB1, ZNF616, KLHL21, SNRK, ATG101, BMP2, ZNF274, ESYT3, FKBP15, GOLGA2, MCTP1, ABHD5, COL20A1, CCNL2,
PLEKHG6, PRNP, HBEGF, RPN1, RTN4, KHNYN, PPFIBP2, SLC7A8, FUT3, IZUMO1, NPAS2, ATG9B, R3HCC1L, CTSL, DDIT4, ZDHHC11, FANCE, DENND2C, SAMD10, CLDN15, DENND1C, PKIB, STRN, SMAP1, IFNGR2,
ANXA1, TLX3, TJP2, DNHD1, CDK5RAP3, GSDMB, SERPINB9, NHSL1, STRA6, SGCG, MXD1, FAM114A1, PPP2R2D, STK24, TRPV3, UBE2H, PHEX, UPP1, PCP2, PRDM1, KIF13B, TNFAIP3, RIOK3, KLF4, ARHGEF16,
EXOC6, ABCA12, SERPINB1, TM4SF19, MKRN1, RBM33, FTH1, RAP1GAP, NAIF1, CPLX3, GAB2, OXSR1, OSBPL2, VEGFA, YPEL3, MACO1, OR2F1, CYP3A43, BRPF3, GPER1, RNF19B, IRAK2, SHC2, GMPPB, TMEM200C,
CNOT3, ZNF398, TMTC2, PANX2, YJEFN3, PDE2A, KCTD7, GTF2IRD1, NIPA1, MAFF, NUMB, TBX19, HOOK2, GPAT3, CCDC166, ABCC3, VPS4B, FN3K, STOX2, TOP6BL, AOC2, AKAP13, TRIM17, NPC1, PNRC1,
SDR16C5, NDRG1, PPIF, MFSD6, DEDD2, CBX7, RIMS3, FBXW10B, NFKBIA, NCF2, KCNK1, KDELR3, TMEM106C, RAB40AL, OSCAR, GMPPA, TTC39A, RAB6B, BSPRY, ERBB3, GALNT3, RCOR1, CYB561, SLC25A45, EHF,
AFDN, MAP3K8, LY96, TMEM81, RFFL, ATP2C2, CLDN7, ABI1, RAD9A, CERS3, TM6SF1, FOXO3, ERRFI1, MMP1, CWH43, ATP6V1B2, EEIG1, USP6NL, CNNM4, UBE2R2, KDM7A, DSCAM, ALPK3, ZNF432, ERC2,
LRRC37B, DUSP8, RBCK1, NUPR1, TESK2, MYZAP, ADM2, CORO2B, TMEM45B, EHBP1L1, HOXD1, ZNF365, ERO1A, TBC1D17, GLRX, TNFAIP2, CDKN2B, PELI1, RAB11FIP1

Down-regulated or lower (792):
AARSD1, ABCB7, ABCE1, ABCF2-H2BK1, ADAMTS1, ADAMTS12, ADAMTS14, ADAMTS15, ADAMTS6, ADAR, ADH5, ADPGK, ADRB2, ADSL, ADSS2, AFG3L2, AK2, AKAP8, ALDH1B1, ALDH7A1, ALG8, ALKBH2, AMIGO2, AMOTL2, ANAPC1,
ANKRD1, ANKRD13B, ANKRD16, ANKRD44, ANLN, ANP32A, AOX1, AP3M2, APEX1, APOL2, ARHGAP11A, ARHGEF17, ARHGEF9, ARL4C, ARMC8, ARMH4, ASCC3, ASPM, ATP10D, ATP5F1A, ATXN10, AURKA, AURKB, B2M, B4GAT1,
BACE1, BCHE, BEND3, BEX3, BGN, BOC, BRCA1, BRIP1, BRIX1, BST2, BTN3A2, BUB1, BUB1B, BZW2, C1orf216, C1QBP, C5orf34, CALD1, CALHM4, CAPRIN1, CBX1, CBX2, CC2D2A, CCDC138, CCDC74B,
CCDC80, CCNB1, CCNB2, CCT2, CCT3, CCT5, CCT6A, CCT7, CCT8, CD99L2, CDC123, CDC20, CDC25B, CDC25C, CDC45, CDCA2, CDCA5, CDCA7, CDCA7L, CDH13, CDK2, CDK4, CDX1, CEMIP2, CENPE,
CENPF, CENPH, CENPI, CENPN, CENPU, CENPW, CEP15, CEP41, CEP78, CFAP251, CFH, CHAF1A, CHAF1B, CHD1L, CHEK2, CHST10, CHTF18, CIP2A, CKAP2L, CKAP5, CKS1B, CKS2, CLNS1A, CLPB, CLSPN,
CMPK2, CMSS1, CNDP2, CNNM1, COA5, COL12A1, COL16A1, COL4A1, COL4A2, COL4A5, COL5A2, COL6A3, COL8A1, COQ2, COQ8A, CORIN, CPAP, CPSF3, CRIM1, CSE1L, CSTF2, CSTF2T, CTDSPL, CTPS1, CTPS2,
CTXN3, CUEDC1, CUEDC2, CUTC, CXCL14, DARS2, DBF4, DBR1, DCAF13, DCUN1D5, DDX56, DDX60, DDX60L, DENND2B, DEPDC7, DFFA, DFFB, DHDDS, DHX15, DHX33, DIAPH3, DIMT1, DIS3L2, DKC1, DKK1,
DKK3, DMD, DNAAF10, DNAJC5, DNAJC8, DNM1L, DOCK1, DOCK2, DPYSL3, DROSHA, DSCC1, DTX3L, DTYMK, DZIP1, EARS2, EBNA1BP2, EDARADD, EIF2AK4, ELAC1, ELAC2, EMC10, ENPP2, ENTPD1, EPDR1, EPSTI1,
ERCC6L, ERLIN2, ESCO2, ESD, ETF1, EWSR1, EXOSC2, EXOSC5, EXOSC7, EXT1, EXTL2, FAM120A, FAM167A, FANCA, FANCD2, FANCG, FANCI, FAR2, FARP2, FARSB, FASTKD2, FBLN7, FBN2, FBXO22, FERRY3,
FILIP1L, FIRRM, FKBP5, FMNL3, FN1, FOXM1, FOXN3, FSTL1, FTO, FTSJ3, FUCA2, FXN, G3BP1, GAMT, GART, GAS6, GCNT1, GEMIN5, GEMIN6, GFM1, GINS1, GINS2, GLI3, GLIPR1, GLO1,
GMNN, GMPS, GNL3L, GNPTAB, GOLIM4, GOLM1, GPATCH4, GPN3, GPR161, GPSM3, GRIK3, GRWD1, GSPT1, GSTA4, GTF2F2, GTF2H3, GTF2I, GTF3C6, GTPBP4, GUCY1A1, H2BC4, H3-3B, HACD1, HACD3, HACD4,
HADH, HAT1, HEATR1, HEG1, HERC6, HIBCH, HJURP, HMBS, HMGB3, HMMR, HNRNPA1, HNRNPAB, HNRNPD, HNRNPH3, HNRNPM, HPDL, HSF2BP, HSP90AB1, HSPA4L, HSPE1, HTR1B, HTRA3, ICMT, IFI35, IFI44,
IFI44L, IFIT1, IFIT3, IFIT5, IFITM1, IFNK, IFRD2, IGFBP7, ILF3, IMPACT, INO80, INPPL1, IPO11, IPO5, IPO9, IQGAP3, IRS1, ISG15, ISG20L2, ITGA4, ITGB1, ITGB6, ITSN1, IVNS1ABP, JAG1,
KANK4, KBTBD4, KCNE4, KCNJ15, KCNQ5, KDM1A, KDM6A, KHDRBS1, KIF14, KIF15, KIF18A, KIF18B, KIF20A, KIF20B, KIF22, KIF23, KIF2C, KIFC1, KIRREL2, KNL1, KNTC1, KPNA2, KPNB1, L3MBTL2, L3MBTL3,
LAMA2, LAMC1, LAP3, LARGE2, LARP1, LARS2, LAS1L, LDHB, LDLRAD3, LEF1, LHFPL6, LIMD2, LMCD1, LMLN, LMNB1, LRIG1, LRPPRC, LSG1, LTBP1, LYAR, LYPD6, LZTS1, M6PR, MACROH2A2, MAD2L1,
MAK16, MAP7D3, MARCHF4, MARS2, MATN3, MBTPS1, MBTPS2, MCAM, MCCC2, MCF2, MCM10, MCM3, MCM4, MCM6, MCM8, MCMBP, MDH1, MDN1, MEGF8, MEGF9, MELK, MEST, METAP1, METAP1D, METTL8,
MGME1, MIMS2, MIS18A, MND1, MOCS3, MOK, MOXD1, MRE11, MRPL1, MRPL30, MRPL32, MRPL35, MRPL40, MRPS27, MRRF, MS4A14, MTBP, MTCL1, MTERF3, MTHFD1, MTPAP, MTR, MX1, MX2, MYCBP2,
MYL12A, MYL9, NAA15, NAA25, NARS2, NASP, NCAPD2, NCAPD3, NCAPG, NCAPG2, NCBP1, NDC1, NDC80, NDUFAF5, NDUFB6, NDUFV2, NEFL, NEK2, NETO2, NF2, NIP7, NIPAL3, NIT2, NKRF, NLN,
NNT, NOC3L, NOL10, NOL11, NOLC1, NOM1, NONO, NOP14, NOP56, NRP2, NSMCE4A, NT5DC3, NTM, NUAK1, NUBPL, NUDCD1, NUDT15, NUF2, NUFIP1, NUP133, NUP153, NUP155, NUP160, NUP37, NUP42,
NUP93, OAS1, OAS2, OAS3, OASL, OLFM2, OLFML3, ORC5, ORC6, OSGEP, OXCT1, PA2G4, PAAF1, PABPC4, PAICS, PAK1IP1, PALB2, PALLD, PALM2AKAP2, PARP1, PARP10, PARP12, PARP9, PBK, PCNA,
PCNT, PDCD11, PDCD2, PDCD5, PDHB, PEX5, PEX5L, PFKM, PHB2, PHF11, PHF20, PIK3R4, PITPNB, PITRM1, PKMYT1, PLA2G4A, PLCL2, PLK4, PLOD2, PM20D1, PMEL, PMEPA1, PMP22, PMS2, PNN,
PNO1, PNPT1, POFUT1, POLA1, POLE, POLR1A, POLR1B, POLR1D, POLR1E, POLR1F, PON2, PPARGC1B, PPIH, PPIL1, PPP1R14A, PPP3CA, PPP5C, PPT1, PRC1, PRCP, PRDX3, PRDX5, PRKDC, PRMT1, PRMT3,
PRMT6, PRMT7, PRPF19, PRPF4, PRPS1L1, PRR11, PSD3, PSMA2, PSMA4, PSMB8, PSME1, PSME2, PTCD3, PTCH1, PTHLH, PTPRK, PTTG1, PUM3, PUS7, QTGAL, QTRT2, RAB33B, RAB40B, RACGAP1, RAD18,
RAD51AP1, RAI14, RAN, RANBP17, RAPGEF4, RASL10B, RBBP9, RBFA, RBM12, RBM3, RBM8A, RBMX, RBMXL1, RECQL4, RFC3, RFLNA, RFLNB, RHOBTB1, RHOBTB2, RIDA, RIGI, RIMKLB, RNASEH2A, ROBO1, RORA,
RPF2, RPL7L1, RPP40, RPS4Y1, RRM1, RRM2, RRP15, RRP1B, RSRC1, RSU1, RTF1, RUVBL1, RWDD2B, S100B, S1PR2, S1PR3, SACK1D, SAE1, SAMD9, SAMD9L, SAMHD1, SBF2, SCFD2, SCG2, SCGB1D1,
SCN2A, SCN4B, SCO1, SEC14L3, SERBP1, SERPINE2, SESN1, SET, SF3A3, SF3B3, SFRP1, SFXN2, SGO1, SGO2, SH3D19, SHCBP1, SIX1, SKA1, SKA3, SLC19A3, SLC25A13, SLC25A15, SLC25A3, SLC25A30, SLC29A1,
SLC35D1, SLC37A4, SLC38A4, SLC46A3, SLC4A8, SLC5A6, SLF1, SLFN12, SLFNL1, SMARCA1, SMARCC1, SMARCE1, SMC1A, SMURF2, SNAI2, SNRPD2, SNRPD3, SNRPE, SNX5, SOAT1, SOD1, SP100, SPAG5, SPARC, SPATA33,
SPDL1, SRF, SRSF7, SSC5D, ST8SIA1, STAMBP, STARD13, STARD7, STAT1, STIL, STMN1, STOML2, SUCLG2, SUMO2, SUPT16H, SUV39H2, SYNCRIP, TACC3, TANC1, TBX2, TCEAL4, TCTN1, TCTN3, TEAD2, TEAD4,
TEX2, TFAM, TFAP4, TFCP2, TFDP1, TGFBI, TGFBR2, TGFBRAP1, TGIF2, THNSL1, THY1, THYN1, TIMELESS, TMEM164, TMEM97, TMPO, TMT1A, TMTC4, TOMM40, TOMM5, TOP2A, TOP2B, TOPBP1, TP53RK, TPM1,
TPM2, TPX2, TRIAP1, TRIM21, TRIM22, TRIP13, TRMT10C, TRMT5, TROAP, TSEN2, TSPAN3, TSR1, TTC27, TTF2, TTK, TTL, TUBGCP5, TWNK, TYMS, UBE2C, UBE2L6, UBE2N, UCHL5, UNG, URB1,
URB2, UROS, USP11, USP18, USP32, UTP14A, UTP15, UTP20, UTP4, UXT, VDAC1, VPS35L, VRK1, WBP11, WDR12, WDR3, WDR5, WDR70, WDR75, WRAP53, XAF1, XRCC5, XRCC6, XYLT1, YBX1,
YWHAB, ZBTB12, ZC3H4, ZC3H8, ZC3HAV1, ZFP42, ZFP69, ZHX1, ZHX3, ZMAT2, ZNF462, ZNF492, ZNF689, ZNF738, ZNFX1, ZNHIT6, ZWILCH
